# GSE224439 1 V 2 ADAGRASIB HUMAN

Organism: Homo sapiens
Source: Enrichr library RummaGEO DrugPerturbations 2025
Set type: genes differentially expressed after treatment with a drug or compound
Resource: https://rummageo.com/

Up-regulated or higher (11):
MALSU1, PM20D1, FBXO17, BASP1, PDXK, NLGN2, FGB, CFI, L1CAM, VSNL1, AKR1C2

Down-regulated or lower (18):
- ADAMTS12 (ADAM metallopeptidase with thrombospondin type 1 motif 12)
- CDC6 (cell division cycle 6)
- CKLF (chemokine like factor)
- CLIC5 (CLIC family member 5)
- CTSC (cathepsin C)
- CXCL8 (C-X-C motif chemokine ligand 8)
- DUSP6 (dual specificity phosphatase 6)
- EMP2 (epithelial membrane protein 2)
- FOSL1 (FOS like 1, AP-1 transcription factor subunit)
- GPR62 (G protein-coupled receptor 62)
- KRT18 (keratin 18)
- LHX4 (LIM homeobox 4)
- LZTS1 (leucine zipper tumor suppressor 1)
- MAP2K3 (mitogen-activated protein kinase kinase 3)
- MCL1 (MCL1 apoptosis regulator, BCL2 family member)
- SLCO2A1 (solute carrier organic anion transporter family member 2A1)
- TFPI2 (tissue factor pathway inhibitor 2)
- TNFRSF6B (TNF receptor superfamily member 6b)

Study: GSE224439
